CPC005 A375 6H-isoxsuprine hydrochloride-10.0
Homo sapiens, Enrichr library LINCS L1000 Chem Pert

Set type: genes differentially expressed after treatment with a drug or compound
Resource: https://clue.io/

Up-regulated or higher (90):
ACAA2, ACTL7A, ADAMTS8, AFF1, ALOX5AP, ANKRD2, AOX1, APBA1, ARHGAP6, ARIH1, ASAP2, ATP2B1, BCAP29, BCAR3, BCKDHB, BMP10, BTF3P11, CD163, CHAC1, CLDN15, COPZ1, CORIN, CYP51A1, DCAF11, DECR2,
DHX9, DMWD, DNMT1, DPF2, DPYSL4, DTL, EHD1, EPOR, ERG, FAM120A, GAR1, GGCX, HMGA2, HUNK, HUS1, IGFBP1, INF2, INTS9, ISG20, ITCH, ITGB4, KBTBD2, KCND3, KCNJ9, KDM6A,
KDR, KIF22, KLK10, LHCGR, MEAK7, MTCL1, NCKAP1, NCR1, NPEPL1, NPRL3, NR0B1, NR0B2, NRG1, NTS, NUP98, OR7A5, PAX8, PGAM1, PGGT1B, PHKA1, PIGF, PROM1, RAB11B, RBCK1, REEP4,
RPS6KB1, RTN3, SEC63, SFRP1, SIGLEC8, SLC14A2, SPICE1, TAFAZZIN, TBC1D1, TDRD3, TRAM2, USP15, WASHC3, ZNF839, ZNRF4

Down-regulated or lower (13):
CBLB, BBS4, CDC14B, APOE, HDGFL3, HGD, NMT1, POP4, AP1M2, COPZ2, CACNA1C, ABHD2, TRPV6
